Organism: Mus musculus
Source: Enrichr library SysMyo Muscle Gene Sets
Set type: genes differentially expressed in disease samples or models against controls
Resource: http://sys-myo.rhcloud.com/

Down-regulated or lower (68):
- Cacng6 (calcium channel, voltage-dependent, gamma subunit 6)
- Coq5 (coenzyme Q5 methyltransferase)
- Tmem128 (transmembrane protein 128)
- Ankrd33b (ankyrin repeat domain 33B)
- Pwwp3b (PWWP domain containing 3B)
- Itgb6 (integrin beta 6)
- Tuba8 (tubulin, alpha 8)
- Pyurf (Pigy upstream reading frame)
- Neu2 (neuraminidase 2)
- Pik3r3 (phosphoinositide-3-kinase regulatory subunit 3)
- Dusp10 (dual specificity phosphatase 10)
- Ss18l2 (SS18, nBAF chromatin remodeling complex subunit like 2)
- Itgb1bp2 (integrin beta 1 binding protein 2)
- Ddit4l (DNA-damage-inducible transcript 4-like)
- Hint3 (histidine triad nucleotide binding protein 3)
- Chd2 (chromodomain helicase DNA binding protein 2)
- Ppp1r11 (protein phosphatase 1, regulatory inhibitor subunit 11)
- Irgm2 (immunity-related GTPase family M member 2)
- Bhlhe40 (basic helix-loop-helix family, member e40)
- Slc37a4 (solute carrier family 37 (glucose-6-phosphate transporter), member 4)
- Cited4 (Cbp/p300-interacting transactivator, with Glu/Asp-rich carboxy-terminal domain, 4)
- Bnip1 (BCL2/adenovirus E1B interacting protein 1)
- Bace1 (beta-site APP cleaving enzyme 1)
- Cep85 (centrosomal protein 85)
- Mtg1 (mitochondrial ribosome-associated GTPase 1)
- St8sia5 (ST8 alpha-N-acetyl-neuraminide alpha-2,8-sialyltransferase 5)
- Lppos (LIM domain containing preferred translocation partner in lipoma, opposite strand)
- Klf10 (Kruppel-like transcription factor 10)
- Cdc37l1 (cell division cycle 37-like 1)
- Lman1 (lectin, mannose-binding, 1)
- Gtf3c6 (general transcription factor IIIC, polypeptide 6, alpha)
- A830052D11Rik (RIKEN cDNA A830052D11 gene)
- Ntf5 (neurotrophin 5)
- Klkb1 (kallikrein B, plasma 1)
- Mtfp1 (mitochondrial fission process 1)
- Rps15 (ribosomal protein S15)
- Fam78a (family with sequence similarity 78, member A)
- Rpl15 (ribosomal protein L15)
- Aga (aspartylglucosaminidase)
- Xpr1 (xenotropic and polytropic retrovirus receptor 1)
- Hspb3 (heat shock protein family B (small) member 3)
- Prkag3 (protein kinase, AMP-activated, gamma 3 non-catalytic subunit)
- Slc41a3 (solute carrier family 41, member 3)
- Pla2g7 (phospholipase A2, group VII (platelet-activating factor acetylhydrolase, plasma))
- Sesn3 (sestrin 3)
- Usp12 (ubiquitin specific peptidase 12)
- Pfkfb3 (6-phosphofructo-2-kinase/fructose-2,6-biphosphatase 3)
- Slirp (SRA stem-loop interacting RNA binding protein)
- Bpgm (2,3-bisphosphoglycerate mutase)
- Qdpr (quinoid dihydropteridine reductase)
- Nbdy (negative regulator of P-body association)
- Ndufaf1 (NADH:ubiquinone oxidoreductase complex assembly factor 1)
- Gm11451 (predicted gene 11451)
- Ints6l (integrator complex subunit 6 like)
- Tob1 (transducer of ErbB-2.1)
- 2310065F04Rik (RIKEN cDNA 2310065F04 gene)
- Sypl2 (synaptophysin like 2)
- Hras (Hras proto-oncogene, GTPase)
- Lrrc38 (leucine rich repeat containing 38)
- Igfbp5 (insulin-like growth factor binding protein 5)
- Fam20c (FAM20C, golgi associated secretory pathway kinase)
- Cxxc5 (CXXC finger 5)
- Nkiras1 (NFKB inhibitor interacting Ras-like protein 1)
- Gabpa (GA repeat binding protein, alpha)
- Ndufaf6 (NADH:ubiquinone oxidoreductase complex assembly factor 6)
- Gclc (glutamate-cysteine ligase, catalytic subunit)
- Bcl7c (B cell CLL/lymphoma 7C)
- Extl2 (exostosin-like glycosyltransferase 2)

Set: MGS702 Murine age10wk quad AMPK agonist v vehicle GSE11805
Study: GSE11805
